# CRCGN010_HEPG2_24H:E03

Organism: Homo sapiens
Source: Harmonizome dataset Carcinogenome Chemical Perturbation Carcinogenicity Signatures
Set type: small molecule perturbation
Association: gene-small molecule perturbation associations by differential expression of gene following small molecule perturbation
Measurement: gene expression by L1000 assay

o,o-dimethyl s-[(4-oxo-1,2,3-benzotriazin-3(4h)-yl)methyl] dithiophosphate 5.3 um perturbation at 24 h in HEPG2 (Carcinogenome)

Increased expression (35):
- P4HTM (prolyl 4-hydroxylase, transmembrane)
- AMDHD2 (amidohydrolase domain containing 2)
- CHN1 (chimerin 1)
- CIAO3 (cytosolic iron-sulfur assembly component 3)
- CXCL2 (C-X-C motif chemokine ligand 2)
- E2F2 (E2F transcription factor 2)
- PHKG2 (phosphorylase kinase catalytic subunit gamma 2)
- MLLT11 (MLLT11 transcription factor 7 cofactor)
- ADRB2 (adrenoceptor beta 2)
- PAF1 (PAF1 component of Paf1/RNA polymerase II complex)
- TREM1 (triggering receptor expressed on myeloid cells 1)
- MAP7 (microtubule associated protein 7)
- MYLK (myosin light chain kinase)
- LCN2 (lipocalin 2)
- RRS1 (regulator of ribosome synthesis 1)
- GPER1 (G protein-coupled estrogen receptor 1)
- RRAGA (Ras related GTP binding A)
- PRKCH (protein kinase C eta)
- VGLL4 (vestigial like family member 4)
- SSBP2 (single stranded DNA binding protein 2)
- JADE2 (jade family PHD finger 2)
- COPS7A (COP9 signalosome subunit 7A)
- MEST (mesoderm specific transcript)
- DIPK1A (divergent protein kinase domain 1A)
- FZD1 (frizzled class receptor 1)
- SH3D19 (SH3 domain containing 19)
- ZFP36 (ZFP36 zinc finger CCCH-type)
- PLSCR3 (phospholipid scramblase 3)
- GLI3 (GLI family zinc finger 3)
- SART3 (spliceosome associated factor 3, U4/U6 recycling protein)
- MAPKAPK5 (MAPK activated protein kinase 5)
- HSPA1A (heat shock protein family A (Hsp70) member 1A)
- KYAT1 (kynurenine aminotransferase 1)
- BCR (BCR activator of RhoGEF and GTPase)
- ZBTB35 (zinc finger and BTB domain containing 35)

Decreased expression (51):
LDHD ST6GALNAC2 TLR4 TCTN1 CCNB2 DHRS7 ADI1 CAB39 POLR2I CD320 HERPUD1 HACD3 CTNND1 PKIG KDM3A IARS2 TARBP1 CCDC86 GNA11 RNF167 GNAS MAPK13 ZNF586 NUP85 SLIRP
PCK2 CASP7 MTA1 TSG101 MRPS7 ATP6V1D DDIT4 G3BP1 FBXL12 YTHDF1 EIF5 TRIP4 UBL5 RPS5 RPL26L1 MRPL40 TBCB ATP5PD GLOD4 USP6NL PSENEN LSM5 JPT1 VTI1B CALML4
RPL38
